Perturbed factor: ZC3H11A (DataSet_02_44)
Species: Homo sapiens
Database: KnockTF
Method: differential expression after knockdown or knockout of a transcription factor or cofactor; direction is not given

Most changed genes, in the source's order (500):
IGFBP3, EPHA4, AFAP1L1, WNT6, MDFI, ASB5, IHO1, ADAMTS2, OLFML1, TLE1, DEFB124, A2M, MT3, SMYD1, CFHR1, ACMSD, AOX1, TMEM132A, ZNF385D, LOC440700, SHROOM3, OR4N3P, HGF, MDS2, ALDH7A1,
ASXL3, ZNF683, DMGDH, NOVA1, CASP14, ISM2, NLGN4X, LBP, IBSP, SULF2, LEP, CD163, DUOXA1, GJB5, TTLL6, OR5AK2, LOC340357, MAPK10, AIRE, SFTPB, PPP1R1C, KRTAP5-3, ATP2C2, FGF7, ZNF648,
VXN, IGSF9B, SPZ1, MPO, DPYSL3, SLC25A2, HMOX1, LIN7A, PLPPR5, GDF5, RFPL2, VASH2, EXD1, APOF, PRAP1, TNS3, FAM50B, CLIC6, CAGE1, ABCB11, SLC4A9, KCNE4, SULT1C4, FAM135B, ADA2,
UST, GPR32, TMEM108, MAP6, PDE4B, TTC22, HOXA11, VSIG2, CPLX2, KCNQ1, RASD2, GFPT2, HPD, LSAMP, NLRP9, WWC1, TSSK2, ADAMTS12, LAMA3, HOXA3, GALNT3, FOXE3, C2orf72, SPACA4, CHRFAM7A,
CTNNA2, COL16A1, LGI1, TECTA, ABHD12B, GABRA2, CTLA4, MS4A14, RNF126P1, TBC1D26, DCX, PDGFRB, CLVS1, VGLL3, NPR1, PAK5, ALOX15, DENND2D, FRZB, FAM163B, FRMD4B, EDA2R, MUC17, SIGLEC1, HHLA2,
OLFML3, STAMBPL1, ZMYND15, TMC2, A2ML1, ZNF469, FLVCR2, INSL3, MMEL1, NCAN, ST18, CIMIP2A, SLC12A8, CDH17, PTGIS, IL1RN, PTPRK, PTPRD, TGFBR2, ATCAY, CNTN2, LOC100130950, TRPV3, TNNT2, FUT5,
RAP1GAP2, MYO1B, ENPP2, DMRTC2, SLC22A16, FLJ40194, ZNF462, PACRG, GHR, HSD17B3, DCLK1, GSTM5, MMRN1, PRDM9, SHISAL2A, PSG7, DZIP1L, GPX2, LTC4S, PRTN3, AUTS2, ZP1, XIRP1, BTBD6, TACC2,
PTPRM, CRX, VSX2, DRC11, ST6GAL2, CIMIP5, ESYT3, PLPP3, ASB11, WDR72, KLK11, CCIN, LINC02389, KRTAP10-10, LMAN1L, OR2V2, SLC6A4, EVPL, ANKS1B, CLEC17A, WFDC3, LCK, CD300LF, DPP10, KCNA4,
SIGLEC7, SEPTIN4, LRRC14B, MYT1L, NTN4, FCN1, TFEC, OTOF, PLA2G4A, KLHL31, SAG, ADAD2, RBM46, SH3RF1, ACTC1, ABCA1, FOXI1, CHRM2, ZBTB7C, CYP27C1, CYP26C1, ANG, KRT42P, SLC6A10P, DAO,
USHBP1, PPIAL4C, FPGT-TNNI3K, SLCO3A1, LAMA1, ASB10, PADI4, PIGR, ARRDC5, DCN, COL5A3, ENTREP2, PCDH17, RAX, NKD1, XIRP2, PTGDR, RBMXL2, LRRN1, TRIML2, SEPTIN10, RPL13AP6, XAGE5, SLC22A11, NLRP7,
JCAD, RPL31P11, MCHR1, CCL3L3, ITIH1, FOXC1, MED12L, RNF186, ACTN3, CLMB, RDH12, NWD1, PKD1L2, PDE10A, DNAH7, SLC14A2, TEKTL1, ACTG2, OR51E2, PLD5, NOG, SFTPA2, GSG1, CHIT1, SCN7A,
NCF1C, PLA2G2A, RAD21L1, BMP6, PSG5, GBP3, TSPAN12, LY75, KCNQ2, NID2, PKD2L1, BARX1, CMTM2, MYOCD, ANK2, CDH18, DIP2C, AK5, KCNF1, PGAM2, NPNT, CD300E, TLR7, CDSN, SPMAP1,
VPREB1, ARK2C, RNLS, CCDC27, LILRP2, CTSE, LCN15, PGA5, HUNK, GNG3, SNAP91, NMUR2, DPEP3, LRGUK, GBP4, SAMD3, C10orf105, SLC28A1, KRT19P2, TIMP4, TCIM, TMEM151A, GDF3, ANKRD1, LINC03040,
SLC36A2, C10orf62, TEX12, FMO1, ATRNL1, HAO2, ACTA1, OTOA, LILRB4, MYOZ1, HAL, NANOS2, RARRES1, GASK1A, TNFRSF18, POU5F2, FGFR2, LAMB4, TNNC2, KIR3DX1, PEX5L, IGFBP2, LRAT, C20orf173, SLC7A10,
RNF175, ASB15, SHROOM2, THRSP, SCN3A, FGF18, SLC2A6, KLK5, KIRREL1, SLIT3, C11orf87, TMEM220, ZNF471, RTL9, PCDHA3, DSP, LRIG1, C9orf43, IQCF5, LHX2, PHETA2, KCNJ5-AS1, CIMAP1A, MRGPRD, CHST8,
PKP1, XG, TIGIT, OR9Q1, LINC02909, BATF, NRXN1, APOBEC3H, KNDC1, CCL26, MYBPC2, MYOC, CHGA, B4GALT6, TMPRSS11B, COLQ, LRRTM1, RIPK3, TEKT5, ROR1, MFAP3L, MIAT, DYDC2, CEACAM22P, HP,
TLR5, PHKG1, KLK3, ARSI, H3C7, KIF26A, NUAK1, WNT8B, SLC5A1, SPEF1, FERMT1, FGF9, CACNG7, CCKBR, VWF, RFX4, FBP2, PRR5L, NLRP12, CNTN4, GADL1, VAX1, EPS8, ADAMTS5, CCKAR,
ENPP6, ALCAM, NIPAL4, LINC02908, TMEM132E, ZNF727, SSTR3, RHOB, SLC22A14, LOC100128239, H2BC3, NIBAN3, PSCA, GAS7, DNAJB7, GPR141, CRYBB2, PFN2, EPS8L3, TAAR8, TAGAP, TBC1D3B, GPR179, SLC12A1, CLDN16,
FHOD3, TBX10, LIAT1, CRIPTO, DNAH6, BICC1, TCP11, OLFML2B, KRT1, OLR1, ALOXE3, ATP8B5P, XKRX, ECT2L, TRIL, TRIM31, NRXN3, CD300LG, FABP1, FAM167B, WFDC1, CPE, FGF1, FOXF2, HCN4,
TM4SF20, ANKK1, BASP1-AS1, NR2E3, NOTCH2, CTSW, VIPR1, KLHL33, TEX101, GUCA1A, POU3F1, CBY3, FCRL2, TRIM40, PLA2G10, RASAL3, ALOX5AP, PLCH2, ARHGEF15, OR11A1, FAM66B, ANKRD53, ESPNP, TAFA5, UPB1
